# BRD-K12184916_-666_SW620_6.0_h_0.63_um

Organism: Homo sapiens
Source: Harmonizome dataset LINCS L1000 CMAP Signatures of Differentially Expressed Genes for Small Molecules
Set type: small molecule perturbation
Association: gene-small molecule associations by differential expression of gene following small molecule perturbation
Measurement: gene expression by L1000 assay

Increased expression (91):
- ZC2HC1A (zinc finger C2HC-type containing 1A)
- COLEC12 (collectin subfamily member 12)
- ADIRF (adipogenesis regulatory factor)
- CRABP2 (cellular retinoic acid binding protein 2)
- UPP1 (uridine phosphorylase 1)
- PLPP2 (phospholipid phosphatase 2)
- SERPINB5 (serpin family B member 5)
- LMO3 (LIM domain only 3)
- PIK3IP1 (phosphoinositide-3-kinase interacting protein 1)
- NDRG1 (N-myc downstream regulated 1)
- KLHDC2 (kelch domain containing 2)
- HBP1 (HMG-box transcription factor 1)
- MAN1A1 (mannosidase alpha class 1A member 1)
- ANXA4 (annexin A4)
- EIF5 (eukaryotic translation initiation factor 5)
- PPARG (peroxisome proliferator activated receptor gamma)
- EPAS1 (endothelial PAS domain protein 1)
- TRIM2 (tripartite motif containing 2)
- PLXNA1 (plexin A1)
- PLEKHM1 (pleckstrin homology and RUN domain containing M1)
- LUM (lumican)
- ALDH5A1 (aldehyde dehydrogenase 5 family member A1)
- BHLHE41 (basic helix-loop-helix family member e41)
- ZNF277 (zinc finger protein 277)
- RGCC (regulator of cell cycle)
- LAMB3 (laminin subunit beta 3)
- EIF3D (eukaryotic translation initiation factor 3 subunit D)
- TFPI2 (tissue factor pathway inhibitor 2)
- HLA-DQA1 (major histocompatibility complex, class II, DQ alpha 1)
- F11R (F11 receptor)
- JUP (junction plakoglobin)
- CLEC2B (C-type lectin domain family 2 member B)
- AMIGO2 (adhesion molecule with Ig like domain 2)
- RFTN1 (raftlin, lipid raft linker 1)
- FST (follistatin)
- PPOX (protoporphyrinogen oxidase)
- CFD (complement factor D)
- TUFT1 (tuftelin 1)
- ZNF395 (zinc finger protein 395)
- EMP2 (epithelial membrane protein 2)
- DKK3 (dickkopf Wnt signaling pathway inhibitor 3)
- TAGLN2 (transgelin 2)
- PHLDA1 (pleckstrin homology like domain family A member 1)
- CD44 (CD44 molecule (IN blood group))
- DNMT3A (DNA methyltransferase 3 alpha)
- BPTF (bromodomain PHD finger transcription factor)
- NIBAN1 (niban apoptosis regulator 1)
- DEPP1 (DEPP autophagy regulator 1)
- SEMA3C (semaphorin 3C)
- DST (dystonin)
- MAP1LC3B (microtubule associated protein 1 light chain 3 beta)
- SPINK1 (serine peptidase inhibitor Kazal type 1)
- H2AC6 (H2A clustered histone 6)
- CAMKK2 (calcium/calmodulin dependent protein kinase kinase 2)
- PTPRF (protein tyrosine phosphatase receptor type F)
- RND3 (Rho family GTPase 3)
- PLEKHA5 (pleckstrin homology domain containing A5)
- MKNK1 (MAPK interacting serine/threonine kinase 1)
- SULT1C2 (sulfotransferase family 1C member 2)
- DDIT3 (DNA damage inducible transcript 3)
- SELENOP (selenoprotein P)
- EGFR (epidermal growth factor receptor)
- RAD51AP1 (RAD51 associated protein 1)
- RECQL (RecQ like helicase)
- RB1CC1 (RB1 inducible coiled-coil 1)
- ITGA3 (integrin subunit alpha 3)
- CCNG2 (cyclin G2)
- ATF3 (activating transcription factor 3)
- PTPRO (protein tyrosine phosphatase receptor type O)
- TXNL4B (thioredoxin like 4B)
- H1-0 (H1.0 linker histone)
- SFTPA2 (surfactant protein A2)
- TRIB3 (tribbles pseudokinase 3)
- MAFF (MAF bZIP transcription factor F)
- BTG1 (BTG anti-proliferation factor 1)
- TMSB15A (thymosin beta 15A)
- PDGFD (platelet derived growth factor D)
- SDC4 (syndecan 4)
- GRB7 (growth factor receptor bound protein 7)
- 1060P11.3
- RBM34 (RNA binding motif protein 34)
- CAST (calpastatin)
- TNS3 (tensin 3)
- CYP4B1 (cytochrome P450 family 4 subfamily B member 1)
- ERAP1 (endoplasmic reticulum aminopeptidase 1)
- ARID5B (AT-rich interaction domain 5B)
- MYBL1 (MYB proto-oncogene like 1)
- CAV1 (caveolin 1)
- CXADR (CXADR cell adhesion molecule)
- GSE1 (Gse1 coiled-coil protein)
- AIDA (axin interactor, dorsalization associated)

Decreased expression (90):
ABAT, ACLY, ADCY9, AGT, AKAP8, ALDH1A1, AMD1, ASRGL1, ATP1B3, ATP5MC1, ATP5MJ, ATP6V0E2, B3GNT1, BAZ1A, BIN1, BST2, CALU, CDC20, CDC25A, CDC42, CKS2, CLEC11A, CRYAB, CTPS1, CTSG,
CXCL1, CXCL14, DDC, DDIT4, DNAJB1, ECI2, ENDOG, EXOSC4, FABP5, FAM162A, FAM216A, FOLR1, GALNT1, GCLM, GRWD1, H2AX, HAT1, HHEX, HSPA1A, HSPB8, ICMT, IRF8, ITGAE, JMJD6, KAZN,
KRT10, LAMP5, LIPG, ME1, MGAT2, MLEC, MS4A6A, MYCBP, NAAA, NR2F2, NUP98, PDZK1, PENK, PFN2, PGAM1, PIR, PLK2, PNP, POLE2, PROM1, PSMB3, PTDSS1, RBP1, RGS4, SAC3D1,
SACS, SHQ1, SLC22A5, SLC27A2, SLC39A6, SLPI, SPATS2L, TAGLN, TCN1, TMEM109, TMEM47, TPPP3, TUBG1, UGCG, VRK1
